Set: Hmx1 Deficiency mouse GSE47002 sample 351
Species: Mus musculus
Database: Enrichr library Gene Perturbations from GEO
Study: GSE47002
Set type: genes differentially expressed after knockdown, knockout, mutation or overexpression of the named gene
Resource: http://www.ncbi.nlm.nih.gov/geo/

Up-regulated or higher (302):
1700048O20Rik 1810010H24Rik 3110053B16Rik 4930465K10Rik Grp A230006K03Rik A930018M24Rik Aass Acat3 Acsl3 Adamts16 Agl Akap6 Alad Aldh1l1 Alpk1 Amd1 Amd2 Ankrd49 Ankrd69 Aqp4 Armcx5 Armh4 Arrdc2 Arsi
Atf3 Atp1a2 B230354O11Rik B3gnt5 B430203G13Rik Baiap2l1 BC035947 Bcar3 Bche Bfsp1 Bfsp2 Bmp15 Btc Cadps2 Calml4 Capstert Cbr3 Ccdc89 Cd24a Cd44 Cd59a Cdh9 Cdk5rap1 Cdkn1a Cdkn2c
Cep15 Cfap206 Cfap54 Chl1 Cldn1 Clic1 Clrn1 Cmtm5 Cntnap5a Cntnap5b Crhbp Cryaa Cryba1 Cryba2 Cryba4 Crybb1 Crybb2 Crybb3 Cryga Crygb Crygc Crygd Cryge Crygf Crygn
Crygs Cryz Ctbs Ctsc Cyp2j13 Cyp39a1 Cyp4a31 Dapl1 Dbi Dcps Dnase2b Dock5 Dsg1b Dynlt2b E230001N04Rik Ednrb Egfr Eif2s3x Ell2 Elovl2 Epb41l4a Etnppl Fabp5 Fah Faim
Fam221a Fbn2 Fbxo16 Fhit Fnd3c2 Fndc1 Folh1 Frem1 Frzb Fv1 Fzd3 Gbe1 Gem Gimap3 Gja1 Gja3 Gja8 Gje1 Glce Glo1 Gm2237 Gm2897 Gm4983 Gm5424 Gm5796
Gnat2 Gpc3 Gprc5b Grifin Gstk1 Gstm1 Guca1a H1f2 H2ac6 H2bc18 Hars1 Haus8 Hdhd3 Heph Hif3a Hmox1 Hspb2 Ift57 Igsf9 Ip6k2 Iqgap1 Jam3 Kcnj10 Kdm6a Klhdc1
Krt18 Kynu Lacc1 Lcn2 Lfng Lgals3 Lgsn Lim2 Lix1 Lrig1 Lrrc51 Lypd6 Maf Magohb Map3k5 Gckr Mef2c Mid1 Mip Mir204 Mir703 Mmel1 Mme Mmut Mogat1
Mr1 Mrgpra9 Ms4a5 Mt1 Mt2 Mtmr10 Myl12a Naf1 Nat1 Nat8f5 Ndrg2 Nectin3 Nenf Niban1 Nr4a3 Nupr1 Olfm4 Opn1sw Optc Or4k47 Or52a24 Or52ab7 Or5b124 Or8k28 Or9k2
P4ha3 Pacc1 Palmd Pappa Papss2 Parp2 Pcdhb3 Pcdhb7 Pcsk5 Pde10a Pdzd8 Penk Phldb2 Pigz Plcz1 Pld5 Plppr4 Pnp Pnp2 Podn Prim1 Prkcq Pmp22 Qpct R3hdml
Rhpn2 Rnd3 Rpl15 Rps19-ps3 Rras2 Rtkn2 Rwdd3 Sat1 Sel1l3 Selenbp1 Selenbp2 Sema3a Serpina3n Serpinb6b Serpine3 Sfrp1 Sgcg Sh3yl1 Slc14a1 Slc16a12 Slc1a3 Slc22a30 Slc44a5 Slc7a11 Slc7a2
Slc7a8 Smco3 Smox Snord53 Socs4 Sox2 Spc25 Sptssb Srd5a2 Stau2 Steap1 Stk32a Tac1 Tafa4 Tc2n Tcim Tecta Tent5c Th Thoc7 Tipin Tmod4 Tmprss11d Tmprss11e Tnfaip3
Tnfaip6 Tpmt Trim36 Tshz2 Tulp3 Tyrp1 Ucp2 Usp13 Usp2 Vip Vit Vmn1r180 Xist Xlr3b Xlr4c Zbtb16 Zcchc24 Zdbf2 Zfp365 Zfp472 Zfp534 Zfp600 Zfp931 Zfp987 Zfp991
Zic1 Zscan29

Down-regulated or lower (297):
1110038F14Rik, 1700008P02Rik, 4930503L19Rik, 6430706D22Rik, 6530402D11Rik, AA388235, Acadl, Acta1, Actc1, Actn2, Adgrb1, Adgrf4, Adh1, Adh6a, Adh7, Adra2a, Adrb2, Airn, Akr1e1, Alox12e, Anpep, Anxa2, Apoa2, Apobec2, Arhgap15,
Arhgap31, Arhgdib, Asb12, Aspn, Asprv1, Atp2a1, Atxn7, B130024G19Rik, B4galt3, B930036N10Rik, Bbs1, Bbs7, BC100530, Btla, Btrc, Ca3, Cacna2d3, Calb1, Calcrl, Calml3, Camkv, Capn11, Casq1, Cbr2, Cbx7,
Cd200l1, Cd34, Cdcp3, Ceacam1, Cebpzos, Cerkl, Cfap74, Ckmt2, Cmah, Cnga3, Col12a1, Col1a1, Col1a2, Col3a1, Cox8b, Cyp2f2, Cyp2r1, Cyp4a12b, Cyyr1, Dcn, Ddx3y, Defb1, Dlgap1, Dnah9, Dnai3,
Dnmbp, Dpp4, Dpt, Drd2, Drd4, Dsg3, Dtd2, Dubr, Duxbl1, Dynlrb2, Ecm2, Egr1, Eif2s3y, Elf3, Emcn, Emp1, Eno4, Enpp3, Epyc, Erich6, Esr1, Exosc8, Fabp4, Fam163a, Fam234b,
Fgf2, Filip1l, Fmn2, Fmo3, Gja10, Glra4, Gm10857, Gm13749, Gm4792, Gm6498, Gpr156, Gpr15lg, Gsto1, H19, H2-K1, H2-K2, H2-L, H2-Q7, H2-T22, H3c7, Hba-a1, Hbb-b1, Hbb-bt, Ppox, Hemk2,
Ifitm1, Iigp1c, Ints7, Katnal2, Kcnj13, Kcnj6, Kctd13, Kdm5d, Kera, Krt13, Krt15, Krt19, Krt4, Krt5, Krt6a, Krt6b, Lama4, Lamp5, Ldaf1, Lrat, Lrrc4, Lum, Ly6a, Ly6e, Mal,
Mall, Mettl3, Mfap5, Mir190b, Mir495, Mlf1, Mmp23, Mob3b, Mrtfb, Msrb1, Muc1, Muc4, Mybpc1, Myh1, Myh15, Myh2, Myh3, Myh4, Myl1, Mylk4, Mylpf, Myo7a, Myot, Naaladl2, Ncoa2,
Ndufb10, Ndufs2, Neb, Neu3, Npy, Or10a3b, Or11h23, Or5b106, Or5m3b, Or5p53, Or6k2, Osgep, Oxsm, P2ry14, Pcsk6, Pde6h, Pdxdc1, Peli2, Pgap2, Pglyrp1, Pgm2l1, Pisd-ps2, Pisd-ps3, Pla2r1, Plac9,
Plet1, Postn, Pot1b, Potefam3a, Ppdpf, Prkn, Procr, Ptpn2, Pvalb, Rab36, Rec8, Reep2, Retnlb, Rgr, Rgs18, Rhbdf2, Riiad1, Rnf152, Rnu1b6, Rpe65, Rph3a, Rprl1, Rprl2, Rprl3, S100a10,
S100a11, Scarna17, Scel, Sema3c, Senp3, Serpinb5, Shisa2, Shisa6, Slc25a19, Slc26a8, Slc39a2, Slc4a3, Slc5a8, Slc6a12, Slc6a14, Slc6a9, Slco1a4, Slco4a1, Slit1, Smim10l1, Smim8, Smpx, Smr2, Snord118, Snord15a,
Snord73b, Spink13, Srl, St6gal2, St6galnac1, Stard6, Stfa1, Susd4, Tac2, Tacstd2, Tfap2b, Thrb, Thrsp, Tmeff2, Tmem108, Tmem132a, Tmem181c-ps, Tmem254, Tmem260, Tmprss11g, Tnfrsf8, Tnmd, Tnnc2, Tnni2, Tnnt3,
Tnr, Tpm2, Trdn, Trib1, Trim12a, Trim29, Trpc3, Ttn, Uap1, Upk1b, Upk3bl, Uty, V165-D-J-C mu, Vmn1r178, Vmn1r29, Vmn2r110, Wfdc10, Ybx3, Zfp125, Zfp804a, Zfp951, Zfp979
